VAX1
Homo sapiens, CM4AI KOLF21J CRISPRi Gene Perturbation Atlas, Harmonizome

Up-regulated genes (215):
A3GALT2, ACKR5, ADCY3, ADGRA1, APOBEC1, APOL1, APOL6, ARHGAP30, ATOH1, ATOH8, BEND2, BIRC3, BIRC7, BNIP5, C11orf87, C13orf46, C2CD4B, C6orf118, C7, CALHM1, CCDC27, CCDC69, CCM2L, CCN5, CCR3,
CD200R1, CD79A, CDK10, CEACAM5, CES4A, CFAP184, CHIA, CIDEC, CIMIP2B, CLDN34, CLEC7A, CLXN, COL20A1, COQ3, CORO6, COX11, COX6A2, COXFA4L2, CPHXL, CYP26B1, DBX2, DIABLO, DLK1, DLX3, DNAH7,
DNTT, EAF2, EFCAB9, EFHD2, EGR2, EML3, ERN2, EXOC6B, F11, F2RL3, FAM177B, FAM187B, FAM209A, FAM216B, FAM228A, FAM240B, FCER1G, FCER2, FCRL1, FHL1, FKBP1C, FOXC2, GADL1, GFAP, GFRAL,
GJB3, GJC2, GNAT3, GNLY, GPRC5C, GRAP, GRAP2, GSPT2, GYPB, HAUS8, HDHD5, HGD, HHLA2, HIC1, HLTF, HOPX, HSPB9, HTR3C, IGFL3, IL1R2, IL3RA, INTS7, ISM2, ITGA10, ITGAD,
ITGAM, ITK, ITPRID1, IZUMO3, KIF13A, KLF4, KLHL6, KNG1, KRTAP5-10, LAMP3, LAMP5, LDHD, LGALS3BP, LIFR, LOXL3, LRRC32, LST1, MAGEA12, MAGED4, MAPK11, MEOX1, MFAP5, MIP, MOV10L1, MRC1,
MRLN, MS4A15, MUCL1, NEUROD4, NEUROG3, NLRP4, NMRAL1, NPIPA9, NTN5, NUSAP1, NUTM2A, OLFM1, OPN5, OR13A1, OR1A1, OR3A1, OR52E5, OR7D4, P2RX3, P2RX7, PAX6, PCDHA7, PFN4, PHOSPHO1, PLCD4,
PNMA6F, PNN, POTEJ, POU6F2, PPM1H, PRAP1, PRDM15, PRELP, PRH2, PRUNE2, PTCRA, PYDC1, QRFP, R3HDML, RAB21, RAB7B, RAET1E, RASL11A, RDH8, RFPL2, RNF17, S100A3, SCRT1, SERPINB3, SFTPB,
SHE, SKOR2, SLC23A2, SLC25A2, SLC28A2, SLC52A1, SLC6A4, SNX17, SOX18, SPAG4, SPAG8, SPDYE4, SPRR1B, SULT2A1, SUPT20HL1, TAS1R1, TBC1D10C, TBX20, TBXAS1, TCP11, TECRL, TEX13B, TEX38, TMEFF1, TMEM132E,
TMEM185A, TMEM268, TMEM88, TMPPE, TNFSF15, UGT2A1, UPB1, UPK3BL2, USP24, VWA3B, WNK2, ZNF229, ZNF366, ZSCAN22, ZSCAN5B
